Organism: Rattus norvegicus
Source: Enrichr library DrugMatrix
Set type: genes differentially expressed in rat or human cells and tissues after a compound
Resource: https://ntp.niehs.nih.gov/drugmatrix/

Up-regulated or higher (309):
Grpel1 Hspe1 Cdc42 G0s2 Eif2s1 Hacl1 Npc2 Dstn Dnajb9 Hdip1 Gart Slc3a2 LOC100125365 Hsbp1 Lars1 Bzw1 Tmed2 Mst1 Akr1c14 Aspg Rps6 Asns Prph Nudt21 Urah
Atp6v0b Eif4a1 Msrb1 Gadd45a C3 Comt Degs1 Rps15 Gadd45gip1 Ebp Xylb Babam2 Rpl23 Gdi2 Acadvl Gc Sdhd Aif1 Selenop Vps29 Mrps16 C2 Rrbp1 Fkbp11 Arf4
Sdf2l1 Nqo1 Npm1 Slc38a3 Cox7b Yipf5 Mrps24 Tyrobp Havcr1 Stat3 Fgb S100a13 Snw1 Rab5if Ammecr1l Mrps7 Slc25a10 Cd74 Ivns1abp Sec11a Pon2 Gsap F5 Rpsa Prkar2a
Atp2b1 Ang Cstb Rpp14 Cp Clec4f Mrpl43 Atp5mf Cxcl1 Pcsk6 Enpp2 Hacd2 Cyp51 Rpl10a Ugp2 Rps10 Cfi P4hb Selenof Alb Sult1a1 Tspan12 Apoe Cars1 Bud31
Smim26 Cyp2c6 Gne Fmo3 Yars1 Bri3 Ube2b Atp6v1h Rpl21 Fcgrt Slc27a2 Psmb4 Glyatl2 Serpina3n Rps17 Plpp5 Ctsd Apoa1 Tmed9 Tmem14c Rnf7 Zeb1 Serpina11 Micos10 Rps5
Csde1 Uso1 Abhd2 Chpt1 Nr1i2 Ddx6 Rbp1 C4bpa Pfdn5 Spp2 Mrpl18 Use1 Atp6v1c1 Ccl6 Nus1 Dynll1 Rpl32 Eif4ebp1 Xdh C1qc Gnpnat1 Washc3 Phb2 Herpud1 Ubl3
Serpina10 Psma4 Plac8 Mbl1 Plpp3 Asgr1 Pts Smim14 Rps8 Pacc1 Osgin1 Pole4 Eif2s2 Sult2a1 Timm10 Dnajc15 Ptpn21 Tmem38b Snrnp25 Ifrd1 Csad Uqcrh Ostf1 Esd Creld2
Aox1 Rps3a Myh9 Polg2 Serpina3m Timm8a1 Tm4sf4 Trak1 Rps11 Nupr1 Eef1b2 Orm1 Hmgcr Cebpa Pah Churc1 Uox Secisbp2l Pgk1 Il1rap Hnrnpa1 Mrps27 Copb2 Tcp1 Iars1
Gdf15 Gsta3 Bcas2 Ufsp2 Hprt1 Suclg1 Serp1 Gys2 Slc25a33 Psph Pigr Marchf6 Prxl2b Pdia4 Emc3 Col4a1 Cyp1a2 C9 Agt Calm2 Mtarc1 LOC120102456 Hnrnpf Rbis Rpl6
Cd302 RGD1563521 Decr1 Lrg1 Dph3 Timm13 Srm Gars1 RT1-Da Proc Son Arg1 Cltc C1qb Eci3 Rps20 Acbd6 Psma5 Apcs Fcna Eif3g Mrpl41 Eef1e1 Cyp7a1 Icam1
Psma6 Cavin3 Tmem126a Rcl1 Smim7 Nlrp6 Myadm Klf9 Mrps35 C18h18orf32 Vdac3 Manf Slc6a13 C17h6orf62-ps1 Stap2 Apoa5 Hspa8 Slc2a2 Retreg1 Adh1c Sfr1 Selenow Cyp2c22 Psme1 Serpina3c
Glul Lamp2 Gabarap Tmed7 Trappc13 Srd5a1 Snrpel1 Cpne8 Psat1 Kmo Fmo5 Ybx3 Atp5pb C4bpb Hadhb Atp5po Iah1 Cd63 Echs1 Slc25a30 Fth1 Ctss Pxmp2 Hmox1 Mtss1
Prdx2 A2m Dmac1 Msmo1 Gtf2h5 Itih4 Idi1 UGT1A6 Gda

Down-regulated or lower (291):
Abat, Abcb11, Abcc6, Abtb2, Acaa2, Acadl, Acadm, Acat1, Acly, Acox2, Acp2, Acsl1, Acsl4, Acta2, Adhfe1, Adipor2, Adora3, Adra2b, Agpat2, Ahcy, Akr1a1, Akr1d1, Akr7a3, Aldh3a2, Aldh6a1,
Anapc11, Anp32a, Ap2m1, Apoa2, Apoc1, Arap1, Arhgef19, Asic3, Atp5f1a, Atp5mc2, Atp5mc3, Avpr1a, Azgp1, Baat, Banf1, Bckdhb, Bkgd, Bsg, Btf3, Ca3, Calm3, Capn15, Ccng1, Cd14, Cdh1,
Cdh17, Cdo1, Cela1, Ces1c, Cisd3, Clpx, Cmbl, Cops9, Cox5a, Cpb2, Cpeb4, Cpn1, Crat, Crem, Crot, Crym, Ctdsp1, Cth, Ctsc, Cxcl12, Cyb5a, Cycs, Cyp2a2, Cyp2c11, Cyp2e1,
Cyp2f4, Cyp3a18, Cyp4f6, Dapk1, Ddc, Depp1, Dgat2, Dhrs3, Dhtkd1, Diaph1, Dio1, Dlc1, Dnaaf9, Dnase1l3, Dnpep, Dus1l, Dusp2, Eef2, Elp2, Enpp3, Ephx1, Ephx2, Ethe1, Faap24, Fabp1,
Fabp7, Fads1, Fads2, Fahd1, Fahd2a, Fasn, Fbxo9, Fbxw5, Fetub, Fmo1, Ftcd, G6pc1, Galnt11, Gamt, Gbe1, Gck, Gckr, Ghdc, Gldc, Glod5, Gnmt, Grhpr, Gsta2, Gstm1, Gstt3,
Haao, Hadh, Hal, Hao2, Hmga2, Hnrnpk, Hnrnpm, Hp, Hrg, Hsd17b10, Hsd17b2, HSD3B, Hsd3b7, Hspa5, Ibsp, Id2, Ier2, Ilk, Insig2, Isca2, Kank1, Katnbl1, Kcna2, Kctd6, Kdelr2,
Khk, Kmt2b, Kynu, Lage3, Ldha, Lhfpl3, Lipc, Lman2l, LOC120101643, LOC302085, Macrod1, Magt1, Mal2, Maob, Map2k5, Mat1a, Mdh2, Me1, Mfn2, Mgat3, Mgat4b, Mgst1, Mif, Mmp2, Mpc1,
Mrpl11, Mrps28, Mrps5, Ndufa3, Ndufb7, Ndufb8, Nfe2l2, Nipsnap1, Nit2, Nlgn2, Nrep, Nsdhl, Oas1k, Optn, Otc, Pabir1, Pbld1, Pck1, Pdia5, Pecr, Pemt, Perp, Pgap6, Pgrmc1, Pgrmc2,
Pkdcc, Pklr, Pld2, Plekhf1, Plg, Pmvk, Pnrc1, Pon1, Popdc2, Ppa1, Ppcs, Ppdpf, Ppm1f, Ppp1r3c, Ppp4r3a, Prdx1, Prodh2, Psmb3, Pttg1ip, Pyroxd2, Rack1, Rai14, Rarres2, Rbm8a, Rcbtb2,
Retsat, RGD1565157, Rhot1, Rida, Rnase4, Rnf10, Rpl39, Rrp7a, Sc5d, Scn4a, Scp2, Sdf4, Sdhb, Sec11c, Selenbp1, Sephs2, Serpini2, Sert1, Shmt2, Sigmar1, Slc10a1, Slc16a1, Slc19a2, Slc22a1, Slc22a18,
Slc22a7, Slc25a25, Slco2b1, Smad5, Smpdl3a, Sparc, Spon2, St3gal6, Stac3, Stard10, Stmn1, Stmp1, SULT1C1, Sumo3, Tacr1, Taldo1, Tfrc, Tgoln2, Tln2, Tm9sf2, Tmbim6, Tmed10, Tmem150a, Tmem53, Tnf,
Tnfsf12, Tram1, Tsc22d1, Tst, Ttc13, Tubb4b, Ugdh, Ugt2b15, Upb1, Uqcrc2, Vkorc1, Vps51, Vtn, Wfdc2, Zfp36, Zfp36l1

Gene list: Citalopram-90 mg/kg in Corn Oil-Rat-Liver-0.25d
